# CRCGN017_MCF10A.WT.HP_24H:O10

Organism: Homo sapiens
Source: Harmonizome dataset Carcinogenome Chemical Perturbation Carcinogenicity Signatures
Set type: small molecule perturbation
Association: gene-small molecule perturbation associations by differential expression of gene following small molecule perturbation
Measurement: gene expression by L1000 assay

5-methylchrysene 97.88 um perturbation at 24 h in MCF10A.WT.HP (Carcinogenome)

Increased expression (451):
AGL, COMP, RAB11FIP2, ZW10, NANOS3, AIRIM, DNA2, DUSP11, MFF, HBB, SLC25A16, GUCY1B1, PLA2G12A, TAF5, PEX11A, DSCC1, RAD51AP1, UPK1A, CCL2, OLFML2B, WDR47, NKAPD1, MSANTD2, TBPL1, ZNF518A,
MAMLD1, KRABD4, KIF3A, ADAM9, IGFBP3, GTF2B, QTRT2, AADAC, ADIRF, TPD52L2, PSMA2, RLN2, COXFA4, HILPDA, TRMT13, GAREM1, FZD10, GHR, PPM1B, PAX8, SPAG16, C5, GLI1, CADM1, CSAD,
RWDD3, CFAP69, PTBP2, RFPL3, ENPP4, THUMPD2, UBQLN2, ZNF260, TAF11, CXCR4, RFPL2, MAP9, TRAPPC11, ZBTB39, ISOC1, IL20RA, DDX42, NCAPD3, PLAC1, SETD6, LRIG2, SMNDC1, MEAF6, CCNJ, PRKAR2B,
GSTCD, BET1, ZNF562, NUP42, CELSR2, NGRN, WDR11, SYT1, CUEDC1, ZNF350, LSM5, DTX4, METTL1, LRRC32, RDH14, STIMATE, CPEB3, CNKSR3, GOLGA6L9, PAK1IP1, DPT, SLC6A1, E2F8, NUDT19, ITFG1,
STXBP3, STEEP1, LAMTOR5, TMEM35A, CHMP5, PTS, EEF1AKMT3, HUNK, DFFA, SPRY1, LOC122526780, TIPARP, ZNF268, GRM6, MRPS15, WDR7, CPA4, SCGB1D2, COL11A1, EMSY, CEP15, NTAN1, ZNF423, CDKN1B, CASP8AP2,
DDAH1, HELLS, RBM48, SLC17A2, TCEAL1, FUBP3, TAS2R4, SLCO3A1, CBR4, E2F2, ABI3BP, GPR21, ACAD8, GARRE1, KANSL1, RASL11B, GPATCH8, AP3S1, NIPSNAP3B, CCN5, DMAP1, FAM124B, DHX57, ATP6V1B1, ZSCAN16,
COL14A1, ANKRD46, CCNA1, ANAPC10, AOC2, ZNF813, ALMS1, ATP7B, MMUT, SLC6A5, FBXO3, BACE1, ZCCHC10, THBS3, DHX35, ZNF143, GET1, TMEM254, GUCY1A1, TIMP2, MEOX1, TTC33, KLK2, SLC35A3, MMD,
NFATC3, OSER1, KDM3B, PFKFB2, MMAB, RAB5B, CILP, SP2, VPS13A, LIPT1, ZNF318, TRIM36, ZMYM1, LIN7B, SLC6A12, BZW2, MN1, SGPP2, ATP5PB, TIMM50, ECT2, KCNAB1, RNF170, HDAC9, ZNF623,
SDHD, RNF13, PKIA, HHEX, GLRX2, TCL1B, CUTC, VPS41, RRH, GPN3, ZNF532, ZNF34, MEF2C, SPIN2B, ELOB, DNAJC24, RAPGEF3, YIPF4, CDC7, GCC2, ZBTB44, ARID5B, RLN1, EDAR, HOXD1,
DGKI, RNF111, GSPT2, RHBDF1, METTL18, ZFAND1, ZNF8, ABCC1, ARHGAP5, SMUG1, RBPJL, HTR2C, S100PBP, ITIH1, FGL1, FLCN, POLK, SCGB2A2, VCPKMT, ZNF354A, BICD1, SYNPO2, LAMTOR3, BCOR, THSD1,
HAT1, CD9, RNF5, RCBTB2, MORC4, RAPGEF5, GPR19, INHBC, JADE3, AP3M2, ITGAM, MMP1, SLC15A3, CEBPD, CRNKL1, RAPGEFL1, ANKMY2, NAA16, PMS2, ATAD2B, EBLN2, BCL9, CFHR2, DUS4L, TNFAIP8L2-SCNM1,
COL8A2, TCEAL9, KIF5A, FAM246A, ABHD18, LY6G6F-LY6G6D, TVP23B, NGFR, POLD3, CLBA1, CYP2J2, ABCA5, LY6H, BMP4, GUSB, ANKRD49, MMP23B, GSTM2, KLHL9, TRIM33, YEATS4, HERC1, NEMF, BLTP3B, NEO1,
TMEM165, TACC2, RNF44, PLSCR1, TBC1D12, CERT1, TRIM8, ZNF682, HECTD4, PLAAT2, CCL5, ACVR1, MRPS17, CEMIP, ELF2, SERTAD3, GCA, TCTN1, TRAPPC13, NAP1L3, THAP10, DAAM1, ZNF492, SBDS, HAUS3,
SULF1, BHMT, HSPA12A, PATJ, UBE2L6, CYP3A7-CYP3A51P, AVIL, LDOC1, HTR1E, GOLGA6B, TTI1, UVRAG, ARL4C, SFRP4, ASPN, LRCH1, SAXO6, FGFR4, TAAR2, MYOC, NDUFB8, SLC4A8, NTAQ1, GLB1L2, EGF,
CCP110, RGS10, DPYSL2, CPLANE1, HUS1, TFDP2, EFR3B, HTR2B, CRISP3, SLC9A7, FGF18, ADAM23, CCDC30, DNMBP, LIFR, SMAD3, PPEF1, PHF20L1, UPK3A, ADH1A, MAD2L1, METTL2A, KIF15, ATP6V0A2, MYCN,
TIMM8A, ZNF180, GATAD1, ARID4A, THY1, COLEC11, ZNF202, OSBPL2, GDPD3, IFT56, HABP2, WDR3, CDO1, ZCCHC2, PCMTD2, C4BPA, DEFA4, STK38, TEAD1, TSNAX, RTCA, TPPP, IL6, PIKFYVE, NFKBIE,
MTARC1, CSRNP2, DCK, ANKRA2, APOE, TPSAB1, PARP8, NDUFB6, MSANTD3-TMEFF1, DMXL2, LRRK1, ZNF573, PDGFRL, THSD7A, RECK, MMRN2, CMAS, MRPL46, IRF9, CEACAM6, FGA, SERPINI2, G6PC2, ZNF75D, SCPEP1,
KDM4C, MPPED2, SLC6A3, FBLN2, MRPL11, HIKESHI, TMEM106B, INPP5F, RGS5, GNE, F13B, IFI44L, CROT, LDAF1, TESK2, ZNF587B, CXXC4, ZNRF2, BLZF1, SCN3B, RMC1, HSD17B6, DDN, LGR5, PLAAT4,
RPA4

Decreased expression (420):
MRPS2, CDC20, SORBS3, AKT1, MT2A, PFN1, ABCF3, ETFB, GFUS, LRPAP1, CD81, PLK1, PLOD3, HSPD1, FPGS, CARMIL1, SEC61A1, TUBA4A, YME1L1, MVP, RPS6KA1, OXA1L, ECH1, TWF2, ARFIP2,
STUB1, LOC112694756, PAFAH1B3, LASP1, ILK, DDIT4, HSPB1, SLC7A5, PUF60, XPO7, MRPL12, AMDHD2, TKT, ADGRE5, MSN, CDC45, NT5DC2, CDK6, ST6GALNAC4, CALR, EXOSC4, STXBP2, SCARB1, KIF2C, GNAI2,
CLPX, TMEM115, MGAT4B, BASP1, UBE2S, ZDHHC24, BSG, GYS1, CCT5, HRAS, NUDC, TUFM, MAN1B1, NFKBIA, TMED1, SPAG7, TGFBR2, KRT14, KDELR1, SMARCB1, TRIM28, USF2, DAZAP1, GRINA, AP2S1,
TPM4, BCKDK, ERCC2, CLN6, ATP5F1D, STAP2, PRMT5, WDR18, WDR1, PPP2R1A, ATP13A2, PMPCA, PLCB3, GADD45GIP1, FLOT2, CABIN1, SUN2, ELP5, RBM10, RUVBL2, PSMD2, CWC25, HGS, DNM2, ZMYND11,
TNFRSF10B, TRPC4AP, GTPBP6, PRKCD, ATP6V0B, TMEM214, HACD3, ANO10, APEH, PES1, AATF, PIP4K2B, RXYLT1, PPP1R26, HSPBP1, RPL8, IFRD2, PTBP1, VAT1, ODF2, ECSIT, LAGE3, UQCRC1, PNKP, MALT1,
AFG3L2, FARSA, TFDP1, ELL2, CD320, SHC1, ITGB6, POLD4, ACTN4, NELFB, CDPF1, IFITM3, ATG9A, MICALL1, PLD2, BID, EIF4G1, CCT7, ACY1, GMPPA, MT1X, RBM42, ATP13A1, GIPC1, ELAVL1,
POLR2I, CNN2, WDR83OS, PPP1R14B, SLC67A1, NAP1L4, INTS3, CD99, FASN, TMEM222, SUPT6H, RNF220, IRF3, SNRPA, HLA-G, NSMF, SPOUT1, YWHAE, ATP5F1B, PRMT1, MZT2B, ARMC6, GNB5, CLPB, FURIN,
CAPNS1, BRMS1L, SSNA1, GPS1, CTSZ, PLIN3, CDCA4, CD151, SLC52A2, CTDNEP1, BATF, GNA11, B4GALT2, MRPL23, SMARCD2, ARHGDIA, TBC1D16, CAPRIN1, MAGI1, TMOD3, NIPSNAP1, MYDGF, HNRNPUL1, STX10, PPP1CA,
CHL1, TMEM187, TUBB4B, ZNF428, MAPKAP1, BAD, PCGF2, ASF1B, TOMM40, HACD1, ATP5F1A, ABHD14A, GMPPB, UBE2M, RIPOR1, AP1B1, ROPN1B, SSR2, WAC, MDFIC, LARP4B, TENT5A, NUDT18, MRPL30, CCR7,
FXYD5, SYMPK, MAP3K2, SCAP, EVL, TRAF4, U2AF2, TIMM13, ATP6V0C, RXRA, INPP5E, SLC39A4, SF3A2, GDI2, HLA-B, YIF1A, HNRNPM, MRPL24, ENDOG, MLEC, MAPKAPK3, DEF6, MYBL2, IRAK1, ERAL1,
ARF1, AP2M1, INTS9, SZRD1, HNRNPF, SPAG6, SPATA20, AK8, NECAB3, POLR3D, CBR1, TP53, CCT4, COMT, FDXR, NONO, RNF126, TIMM44, COQ4, PAGR1, CCT3, PPP6R1, DDOST, SH3D19, MTA1,
RIC8A, ANP32B, CDCA3, MAPK3, CBR3, DENND2B, ERP29, BOP1, PPP2R5D, HSD17B10, ZNF358, G3BP1, MRM3, SLC25A1, COG4, PRRC2A, TEX264, NCLN, TBC1D3G, EIF4H, STK11, ZNF768, ENO1, DHX38, NINJ1,
SLC25A10, PER1, MAP2K2, MTPAP, SSRP1, WRAP53, BIN3, NOC4L, PTGES2, TACC3, CLK3, SPATA2L, FTSJ1, CRK, SF3A1, CTTN, AGPAT2, THRAP3, IER2, DMTN, SEPTIN9, CLPP, OAZ1, DDX39A, WWTR1,
PARP3, HNRNPK, DCBLD2, MRPS16, PDXK, WASF2, KIF5B, GTF2F1, EGLN2, BPNT2, STX17, DPM2, POLR2E, CDK16, SLC9D1, MED16, GAA, MTA2, GPR39, MCL1, GMDS, CLTB, RANGAP1, SET, MAPKAPK2,
MPDU1, PNPLA6, INPPL1, RNASEH2A, IL21R, TMED9, CLUH, BCKDHA, LMF2, ARMC7, ADIPOR2, TPX2, MRPL4, PALS1, MARK4, EDF1, RCC1, PSMB8, PRPF19, PLOD1, S100A3, FAM174C, HADHA, LOC114841035, GPAA1,
GALK1, DNAJC1, SLC1A5, RNPS1, GET3, AURKB, RUSF1, RPS6KB2, LYPLA2, UQCRFS1, IST1, SLC25A11, DNAJB2, CEBPA, CLASRP, ECI2, TMEM160, CDX1, PTPRA, ELP3, MAZ, ACSS3, RABAC1, TSSC4, BORCS6,
CDC123, MZT2A, DEAF1, AARS1, REEP5, NDUFS8, YIPF2, YIPF5, TSPAN4, PROCR, MED15, R3HCC1, CASZ1, TFG, EIF2B5, DHCR7, DCPS, CAPN7, GNA13, NISCH
